# Cyclosporin A-70 mg/kg in Corn Oil-Rat-Liver-3d

Organism: Rattus norvegicus
Source: Enrichr library DrugMatrix
Set type: genes differentially expressed in rat or human cells and tissues after a compound
Resource: https://ntp.niehs.nih.gov/drugmatrix/

Up-regulated or higher (362):
Aadac Aadat Abcb11 Acaa1b Acaa2 Acadl Acadm Acads Acadvl Acat1 Acox1 Acss2 Acta2 Adh1c Adhfe1 Adtrp Auh Akr1a1 Akr7a3 Alad Alas1 Aldh6a1 Amacr Amfr Anapc11
Ang Ankrd13c Apcs Apoa1 Apoa2 Apoa5 Apoe Arf5 As3mt Asgr1 Asgr2 Atf3 Atp5f1a Atp5f1c Atp5mc1 Atp5mf Atp5pb Atp5po Atp6v0b Atp6v1f Avpr1a Bcap31 Bola1 Bsg Btf3
C1qa C3 C4bpb Calm2 Calm3 Carhsp1 Cavin3 Cd74 Cela1 Ces1e Chmp5 Chpt1 Clta Cmbl Cops6 Coq9 Cox18 Cox7a2l Cox7b Cpq Cpt1a Cr1l Cstb Cth Cyp17a1
Cyp2c22 Cyp2c6 Cyp3a23-3a1 Cyp4f6 Dctpp1 Ddx27 Decr1 Depp1 Dgat2 Diaph1 Dnpep Ebpl Eci3 Eef1b2 Eef1g Ehhadh Eif3h Eif4ebp1 Emc3 Ephx1 Erp29 Etfb F10 Fabp1 Fabp7
Fads1 Fads2 Fahd2a Fam162a Fasn Fbxw5 Fcgrt Fcna Fetub Fgb Fh Fkbp11 Ftcd Gabarap Gadd45gip1 Gamt Gc Gcgr Gch1 Gchfr Gck Gckr Gclm Gjb1 Gk
Glrx3 Glul Glyatl2 Grhpr Grpel1 Gsta2 Gsta3 Gstp1 Gstt3 Guk1 Hadh Hexa Hibadh Hmgb1 Hmgcr Hmgn1 Hp Hprt1 Hsd17b10 Hsd17b2 HSD3B Hspa8 Hspe1 Hypk Ibsp
Icam1 Idi1 Ifrd1 Igfbp2 Itih3 Itih4 Itpa Khk Klkb1 Lamtor2 Lamtor4 Ldha Ldhal1 Lhpp Lipc Lrpprc Lypla1 Lypla2 Mat1a Mbl1 Mdh2 Mgmt Mgst1 Mif Mlycd
Mogs Mpnd Mrpl16 Mrpl17 Mrpl28 Mrpl41 Mrps11 Mrps12 Mrps25 Mrps28 Mrps33 Mrps35 Msmo1 Mtx2 Mvd Mvk Napa Naxd Ndfip1 Ndufa3 Ndufa5 Ndufb5 Ndufb7 Ndufs2 Ndufs6
Ndufv2 Nedd8 Ninj1 Nipsnap3a Nit1 Nme2 Nop10 Notch2 Nqo1 Nrep Nsun2 Nupr1 Oplah Orm1 Os9 Osgin1 Pacc1 Park7 Pccb Pdcd2 Pdia3 Pebp1 Pemt Pfdn1 Pfdn5
Pgcka1 Plaat3 Plau Plbd1 Plbd2 Plpp2 Pmvk Pop5 Prdx1 Prlr Proc Prph Psma2 Psma5 Psma6 Psmb10 Psmb3 Psmb4 Psmb7 Psmb9 Psmc1 Psmc2 Psme1 Psme2 Pts
Pxmp2 Pyroxd2 Rab5if Rack1 Ran Rbbp7 Rbis Rbm8a Rbp1 Rdh11 Reep6 Retsat RGD1564906 RGD1565157 Rida Rnaset2 Rnf7 Rpl10 Rpl10a Rpl12 Rpl23 Rpl29 Rpl32 Rpl35a Rpl39
Rpl6 Rps10 Rps11 Rps15 Rps19 Rps20 Rps5 Rps6 Rps7-ps20 Rps8 Rpsa Samm50 Sap18 Scarb1 Sdc2 Sdf4 Sec11a Selenoh Selenow Serpina10 Serpina7 Shfl Shmt2 Slc10a1 Slc22a1
Slc22a7 Slc6a13 Smpdl3a Snrnp25 Snrpb Snrpel1 Sod1 Sparc Spp2 Sqor Srd5a1 St3gal6 Stard10 Stmn1 Sub1 Suclg1 Sult1a1 Sult1e1 Sult2a1 Swi5 Tacr1 Tbca Tfam Timm10 Timm13
Timm23 Timm8a1 Tm9sf2 Tmem147 Tmem14c Tmem150a Tmem183a Tmem205 Tmem256 Tmem97 Tpsb2 Tpt1 Tram1 Trappc6a Tsku Tspan31 Tuba1b Tubb4b Txn1 Txndc15 Tyrobp Ubl4a Ugdh Ugp2 Upb1
Uqcc2 Uqcrh Urod Use1 Usf2 Vdac3 Vrk3 Washc3 Wbp2 Ywhag Ywhah Zfand6

Down-regulated or lower (238):
Abi1, Acad8, Acly, Acox2, Acsl1, Adipor2, Adora3, Ahcy, Ak3, Akr1c14, Akr1d1, Alb, Alcam, Aldh3a2, Ammecr1l, Anp32a, Apoc1, Arg1, Arhgef7, Tat, Atg101, Atp2b1, Atp5mc2, Atp5mc3, Atp6v1c1,
Baat, Banf1, Bckdhb, C18h18orf32, C4bpa, C9, Ca3, Canx, Ccdc47, Ccdc80, Cd14, Cd302, Cd63, Cdc42, Cdc50a, Cdip1, Cdo1, Chst10, Cideb, Cisd1, Clp1, Clu, Cnot8, Comt, Copa,
Cops9, Copz1, Cp, Cpb2, Cpd, Cpne3, Crat, Crb3, Creg1, Csad, Csde1, Ctsc, Cxcl12, Cxxc5, Cyb5a, Cyp2a2, Cyp2c11, Cyp2e1, Cyp3a18, Cyp51, Ddc, Ddx24, Ddx6, Dhtkd1, Dio1,
Dlc1, Dmgdh, Dnajc3, Dpyd, Dpys, Dusp3, Echs1, Eef2, Egfr, Eif3a, Eif5, Enpp2, Ergic1, F5, Fndc3b, Fos, Fth1, G0s2, G6pc1, Galnt2, Gbe1, Gda, Gdi2, Ghdc, Gldc,
Glod5, Gls2, Gnpnat1, Gstm1, Gucy1b2, Hao2, Hmga2, Hmgcs1, Hrg, Hsd17b6, Hspa5, Icam2, Inhbe, Inpp5b, Insig2, Irf2bpl, Jpt2, Jun, Klf6, Klf9, Pnp, Lamp2, Lman1, Lrp1, Lrp6,
Mag, Magt1, Map2k5, Med1, Mgat3, Mmp2, Mpc1, Mrps5, Msl2, Mst1, Mtarc2, Mtch2, Ndufb10, Nedd4, Nfe2l2, Nfib, Nit2, Nlgn2, Nme1, Npm1, Nptxr, Nr0b2, Nr1h4, Nsdhl, Nsmaf,
Nt5e, Ntmt1, Nudt21, Otc, P4hb, Pabir1, Pah, Palm2akap2, Papss2, Pdcd6ip, Pdk4, Pdlim5, Pecr, Pgam1, Pgap2, Pgap6, Pgk1, Pgrmc1, Pigr, Plg, Plpp3, Pon1, Popdc2, Ppa1, Ppif,
Ppp1r3c, Ppp2r1b, Ppp3ca, Rad23b, Rarres2, Rcl1, RGD1309362, RGD1565889, Rhoa, Rnase4, Rps17, Rps3a, Rras2, Sat2, Scp2, Sds, Secisbp2l, Selenbp1, Selenof, Selenoi, Selenop, Serpina3c, Serpina3m, Serpind1, Serping1,
Serpini2, Sert1, Slc22a18, Slc2a2, Slc38a4, Slco1a1, Smad5, Smim14, Smpd1, Snw1, Spcs3, Stac3, Stat3, Stt3b, SULT1C1, Dst, Sumo3, Tcp1, Tfrc, Thnsl2, Tln2, Tmed7, Tmem176a, Tmem50a, Tob2,
Tor1aip1, Tpcn1, Tsc22d1, Ube2b, Ugt2b15, Unc5a, Uqcrc2, Uso1, Usp38, Vps51, Zbtb7a, Zfhx4, Zfp36l1
